Organism: Homo sapiens
Source: Harmonizome dataset Tahoe Therapeutics Tahoe 100M Perturbation Atlas
Set type: drug perturbation
Association: gene-drug perturbation associations by differential expression of gene following drug perturbation
Measurement: gene expression by RNA-seq

Increased expression (100):
PPP1R15A FTH1 EPS8 SEMA3B EEF2 NCKAP1 RACK1 RBM39 PSME4 CCNL1 RPL3 FXR1 HSP90AB1 HNRNPA2B1 DYRK1A TOP1 KMT2E KDM6A USP3 NPTN DSPP YBX1 MTMR3 SLC20A1 TFG
FLNA MKRN1 TSC22D2 UBR5 WDR43 VEGFA SF3B1 PCBP2 NUP58 CTBP2 HBP1 GOLGA4 GLS2 ZNF292 MATR3 TMF1 FHIP1A SNX9 AFDN RAD23B TPM3 ADAM17 HYOU1 ANKRD11 TRA2B
TRA2A ZNF148 TMEM39A WAC PLEC HSPA8 RIOK3 ARHGAP12 DNAJB6 ZFC3H1 STT3A PDIA6 MYO10 ITGB1 HNRNPC ZFAND3 VMP1 EIF3A PICALM CSNK1A1 UBA6 RAB6A SPTBN1 MYH9 PTPRJ
MKLN1 EIF4G1 RBM26 NSUN2 HIVEP2 CNOT4 LRRC1 CRY1 ANKRD28 RNF145 ATG3 PNN DNAJC3 TUFT1 EWSR1 USP6NL UBE2E1 NBAS XRN2 MIER1 UBQLN1 PPP1CB RYK SCAF4 LUC7L3

Decreased expression (100):
PTMA GAPDH FTL TMSB10 RPS21 TPT1 RPL28 RPLP2 RPLP1 RPL35A STAT1 MAML2 ZBTB20 RPS19 IMMP2L ZMYND8 RPS6 RPS13 IER3 RPS24 YWHAZ KRT8 RPL32 RPL12 HSP90AA1
FRMD5 ARL6IP1 RPS25 S100A10 SDK1 EPCAM CCND1 RPL31 EIF1 CST3 RPS11 EHBP1 CEMIP AGAP1 AHNAK YWHAB LOC102724023 PTPRN2 RPL37A PCLO ANXA2 B2M ACTG1 RPL19 RPL7A
H1-0 RPL36A RPS29 STAU1 RPS27A RPL8 PATJ PARP14 PERP IFI6 RPS5 GPRC5A IFIH1 IFITM1 PSMA7 S100A6 MKI67 ROCK2 RPS16 NFIA RPL34 ARHGAP5 GNAS RPS8 RPS15
ZNRF3 RPLP0 SOX4 LDHA ZNFX1 IFITM3 RPL36 EXOC4 HLA-B CTNNA2 KRT18 RPL37 SLC12A2 ASAP1 RPL15 SLC38A1 ACTN4 CUX1 SERINC5 PKM H3-3B NF1 ID1 HLA-A RPS23

Set: Citalopram (hydrobromide)_SW1417
Citalopram (hydrobromide) perturbation in SW1417 cell line (Tahoe Therapeutics)
